Mtδecad Undergoing Transdifferentiation Terminally GSE89553 1
Mus musculus, Enrichr library RNAseq Automatic GEO Signatures Mouse

Study: GSE89553
Set type: genes differentially expressed between conditions of a GEO RNA-seq study

Up-regulated or higher (250):
1700020L24Rik, 2010315B03Rik, Abca3, Abhd4, Abtb1, Acp2, Acvr2a, Adcy9, Akap7, Aldh2, Amotl1, Angpt1, Ankrd12, Ap5z1, Apobec1, Appl2, Arap1, Arhgef3, Arsa, Arsg, Arsk, Atg10, Atg14, Atp13a2, Atp6v0d1,
Atp6v1d, Atp6v1f, AW549877, Bcas3, Bcl2l2, Btf3l4, CAAA01180111.1, Cage1, Calcoco1, Camk1, Ccdc17, Ccni, Ccpg1, Cdk19, Cdon, Cebpb, Cebpg, Chd6, Chmp1b, Cirbp, Clec2d, Clk1, Clk4, Col6a1, Col6a2,
Commd3, Copg2, Cpeb4, Crebrf, Ctsa, Ctsb, Ctsd, Dcaf6, Dcaf8, Deptor, Dipk2a, Dstyk, Dync2h1, Eapp, Ephb3, Erbin, F11r, Fbxl20, Fbxo8, Fgfr1, Gaa, Gabarapl2, Gas1, Ghitm, Gm13722,
Gm14325, Gnptg, Gpbp1l1, Grb14, Grina, Grn, Hbp1, Hps1, Hscb, Ift25, Igfbp4, Insr, Irf2bp2, Itm2b, Kansl3, Kat6b, Kctd15, Kdm5a, Kdm7a, Kdsr, Kif13b, Kif9, Klhl24, Klhl7, Kmt2c,
Lamp2, Laptm4a, Laptm4b, Lmbr1, Lmod1, Lrba, Lrig2, Lrp5, Lyplal1, Lysmd4, Lyst, Macrod1, Map1lc3b, Map3k5, Mat2b, Mbtd1, Mef2a, Mettl27, Mgat4b, Mib2, Mindy2, Mmachc, Mme, Mtm1, Mtmr3,
Mxd4, Myo6, Naga, Nbr1, Nckap5, Nfe2l1, Nicn1, Nipal3, Os9, Osbpl9, Osgep, P2rx4, Paip2, Pbxip1, Pcdhb17, Pcdhb19, Pcdhb20, Pcdhb22, Pcdhga1, Pcdhgb4, Pcmtd1, Pcmtd2, Pdcd4, Pdgfra, Pdzd7,
Per3, Pik3ip1, Pik3r1, Pim1, Pip4k2c, Plbd2, Pnpla7, Pnrc1, Postn, Ppp4r1l-ps, Tep1, Rab11fip2, Rab24, Rab2b, Rabgap1l, Ralgapa1, Ranbp9, Rmnd5a, Rnf123, Rnf13, Rnf166, Rsrp1, Scamp1, Sec62, Secisbp2l,
Sel1l, Serinc3, Sft2d2, Shc1, Slc24a3, Slc25a36, Slc44a1, Slc46a3, Slc5a3, Slc8b1, Slc9d1, Smim10l1, Smim14, Smim19, Snapin, Snx29, Sord, Srsf5, Syngr1, Synrg, Tanc1, Tbc1d17, Tbc1d22a, Tbl1xr1, Tceanc,
Tcim, Tcn2, Tcp11l2, Tef, Tgfbr3, Tk2, Tmem167b, Tmem230, Tmem59, Tmem87b, Tmem8b, Tmub2, Tom1l2, Tpp1, Trappc12, Trappc9, Tut7, Txnip, Ube2h, Ulk2, Use1, Usp8, Uvssa, Vps13b, Vps13d,
Vps26a, Vps41, Wdpcp, Wdr7, Wwtr1, Xpc, Yipf4, Ypel5, Zbtb24, Zfand5, Zfp398, Zfp799, Zfp810, Zfp839, Zfp866, Zfp949, Zfyve1, Zgpat, Zkscan14, Zkscan8, Zmym2, Zmym5, Zmym6, Zranb1, Zyg11b

Down-regulated or lower (250):
4930579G24Rik, 9430015G10Rik, Alyref, Anln, Arhgap11a, Arhgap19, Aspm, Atad5, Aunip, Aurka, Aurkb, BC055324, Birc5, Bora, Bub1, Bub1b, Cacybp, Ccna2, Ccnb1, Ccnb2, Ccnf, Cd59b, Cdc20, Cdc25c, Cdc45,
Cdc6, Cdc7, Cdca2, Cdca5, Cdca8, Cdk1, Cdk2, Cenpe, Cenpf, Cenph, Cenpi, Cenpl, Cenpn, Cenpq, Cenpu, Cenpw, Cep128, Cep85, Chaf1a, Chek1, Cip2a, Ckap2l, Cks2, Clic1, Clspn,
Cse1l, Dctpp1, Ddah1, Ddias, Depdc1a, Dhfr, Diaph3, Dlgap5, Dna2, Dnajc9, Dnmt1, Dusp9, E2f7, E2f8, Ect2, Ehd4, Ercc6l, Esco2, Espl1, Exo1, Fanca, Fancb, Fancd2, Fanci, Fbxo5,
Fignl1, Foxm1, Gen1, Gins1, Gins3, Gm10259, Gm13237, Gtse1, Gsr, H1f1, H1f3, H1f5, H2ac15, H2ac20, H2ac25, H2ac4, H2ac6, H2ax, H2az1, H2bc1, H2bc11, H2bc13, H2bc22, H2bc3, H3c2,
H3c3, H3c6, H3c7, H3c8, H4c1, H4c11, H4c16, H4c2, H4c6, Haspin, Hat1, Haus4, Haus5, Haus8, Hirip3, Hmgb2, Hmmr, Hspa14, Htr1b, Il18rap, Il24, Incenp, Iqgap3, Kif11, Kif14,
Kif15, Kif18a, Kif18b, Kif20a, Kif20b, Kif22, Kif23, Kif2c, Kif4, Kifc1, Knl1, Knstrn, Kntc1, Lig1, Lmnb2, Lrp8, Lsm2, Mad2l1, Map2k3, Mastl, Mcm10, Mcm4, Mcm5, Melk, Mis18a,
Mis18bp1, Mmp10, Mms22l, Mtfr2, Mxd3, Myb, Mybl1, Mybl2, Nans, Ncapg, Ncapg2, Ndc80, Neil3, Nek2, Nsl1, Nubp1, Nuf2, Nup205, Nup85, Nusap1, Orc1, Orc6, Ostc, Palb2, Parpbp,
Pask, Pbk, Pclaf, Pcna, Pimreg, Plau, Plk1, Plk4, Pola2, Pold1, Pole, Polq, Rpa2, Ppih, Ppil1, Prc1, Prr11, Pttg1, Pwwp3b, Racgap1, Rad51ap1, Rangap1, Rap2a, Rbl1, Rfc2,
Rfc3, Rfc4, Rfc5, Rps6ka4, Rrm1, Sack1d, Sapcd2, Sass6, Serpina3h, Sgo1, Sgo2a, Shcbp1, Sipa1, Ska1, Ska3, Slfn9, Smc2, Spc24, Spc25, Spdl1, Stil, Suv39h1, Suv39h2, Tacc3, Tcf19,
Tedc1, Tex30, Ticrr, Tk1, Tlcd3a, Topbp1, Traip, Trip13, Troap, Ttk, Tuba1c, Tubb6, Tyms, Ube2c, Ube2s, Uchl5, Uhrf1, Usp1, Blm, Vrk1, Wdhd1, Wee1, Rad51, Zw10, Zwilch
